Organism: Mus musculus
Source: Enrichr library HDSigDB Mouse 2021
Set type: gene signatures collected for Huntington's disease research
Resource: https://www.hdinhd.org/

Genes (10):
Bcl6b Erg Foxf2 Foxq1 Mecom Meox1 Sox17 Sox18 Sox7 Zic3

Gene list: Transcription Factors Encoding Genes Enriched In Endothelial Cells PMID25186741
Study: PMID:25186741
